GSE143735 Skin-vs-UlcerNoHeal Hs Forearm
Homo sapiens, Enrichr library Diabetes Perturbations GEO 2022

Study: GSE143735
Set type: genes differentially expressed in disease samples or models against controls
Resource: https://appyters.maayanlab.cloud/#/Gene_Expression_T2D_Signatures

Down-regulated or lower (105):
ALDH3B2 CAPZA3 CCDC175 CDH16 CHURC1-FNTB CLEC19A COL22A1 CPLX3 CRNN CYP26A1 CYP3A7-CYP3A51P DDI2 DKKL1 ENTHD1 F8A3 FABP9 FAM47A FAM81B FCN2 FCN3 FIGLA FRMD7 GABRR1 GGTLC3 GNAT1
GOLGA6C GOLGA6L10 GRXCR2 GSC2 GSTA1 GSTM1 HAPLN4 HHATL HKDC1 HLA-DRB4 HLA-DRB5 HORMAD2 HSPE1-MOB4 ITIH6 KLHDC7A KLRC4-KLRK1 KRTAP1-5 KRTAP16-1 KRTAP4-8 KRTAP9-2 LIPJ LMAN1L LPA LRCOL1 MAGEC3
MEI4 MMP20 MMP3 MTTP MYH2 NCBP2L NDST4 NEDD8-MDP1 NPFFR2 OBP2A OBP2B OCM OLIG2 OR10A4 OR13J1 OR1B1 OR1J4 OR51M1 OR6C2 PAK5 PDIA2 PPBP PPP1R17 ROPN1L RPE65
RXRG SBK3 SFTPA2 SHISA7 SIGLEC6 SLC10A4 SLC17A8 SLC25A41 SLC7A10 SOST SPATC1L STC1 STON1-GTF2A1L SYTL5 TAS2R38 TAS2R40 TBC1D3D TEX101 TMEM151A TMPRSS11A TNFSF12-TNFSF13 TRIM74 TRPM5 TSSK2 TVP23C-CDRT4
UBE2U UGT2B28 USP17L15 VCX3B VPREB3
